Organism: Homo sapiens
Source: Harmonizome dataset Tahoe Therapeutics Tahoe 100M Perturbation Atlas
Set type: drug perturbation
Association: gene-drug perturbation associations by differential expression of gene following drug perturbation
Measurement: gene expression by RNA-seq

Increased expression (100):
SLIT2, POLR2A, GLS2, FN1, HLA-E, ABI3BP, EXT1, TEAD1, PHACTR1, MYH9, EIF4G2, ABTB2, NALF1, DDX5, TLE4, FLNA, PPP1R15A, HNRNPA2B1, ARL6IP1, ZNF804A, DIAPH3, NEDD4L, HLA-A, RNF213, ZNF432,
FNIP1, CEMIP2, CAVIN1, PTPRG, SDK1, PTPRK, E2F3, SPTAN1, PARP14, UBAP2, ASPH, ZSWIM6, MBNL1, CENPP, MKI67, AHNAK, PRKCA, HMGB2, ANKRD10, STAT1, PRRC2B, OLR1, BAZ1A, EPB41L2, SMAD3,
TOP1, CSTF3, HDAC9, HLA-C, SLC4A7, PTPN1, NSUN6, CANX, STARD13, POLA1, FER, DGKH, ALCAM, ABL2, ANKRD33B, ZNF841, IMMP2L, ANKHD1, SAMD4A, RFC3, COL4A2, PSPC1, RIGI, DENND4A, SERPINA2,
KDM4C, MED13, FAF1, PIK3R3, DPYD, VCL, EPHA4, PCBP2, CDK19, CFLAR, DYNC1H1, FSTL1, SMURF2, NAV2, HNRNPC, RGS7, HELLS, AOPEP, ZCCHC7, PKP4, KNTC1, HERC4, LGALS12, ACTN1, CLSPN

Decreased expression (100):
- GAPDH (glyceraldehyde-3-phosphate dehydrogenase)
- SERPINE1 (serpin family E member 1)
- FTL (ferritin light chain)
- MT2A (metallothionein 2A)
- UGCG (UDP-glucose ceramide glucosyltransferase)
- TRIO (trio Rho guanine nucleotide exchange factor)
- FTH1 (ferritin heavy chain 1)
- MT1X (metallothionein 1X)
- MARCKS (myristoylated alanine rich protein kinase C substrate)
- DEK (DEK proto-oncogene)
- UBA6 (ubiquitin like modifier activating enzyme 6)
- NDRG1 (N-myc downstream regulated 1)
- PABPC1 (poly(A) binding protein cytoplasmic 1)
- HSP90B1 (heat shock protein 90 beta family member 1)
- TXNRD1 (thioredoxin reductase 1)
- FLNB (filamin B)
- ADM (adrenomedullin)
- ENO1 (enolase 1)
- SLC12A8 (solute carrier family 12 member 8)
- FOSL1 (FOS like 1, AP-1 transcription factor subunit)
- PLIN2 (perilipin 2)
- ZFP36L1 (ZFP36 like 1 zinc finger CCCH-type)
- GOLGA4 (golgin A4)
- P4HB (prolyl 4-hydroxylase subunit beta)
- DLG1 (discs large MAGUK scaffold protein 1)
- LDHA (lactate dehydrogenase A)
- SLC2A3 (solute carrier family 2 member 3)
- ARF4 (ARF GTPase 4)
- POTEF (POTE ankyrin domain family member F)
- HEG1 (heart development protein with EGF like domains 1)
- ELL2 (elongation factor for RNA polymerase II 2)
- F3 (coagulation factor III, tissue factor)
- UBC (ubiquitin C)
- NUCKS1 (nuclear casein kinase and cyclin dependent kinase substrate 1)
- ERO1A (endoplasmic reticulum oxidoreductase 1 alpha)
- PFN1 (profilin 1)
- TPD52 (tumor protein D52)
- BASP1 (brain abundant membrane attached signal protein 1)
- CTSD (cathepsin D)
- LMAN1 (lectin, mannose binding 1)
- NAMPT (nicotinamide phosphoribosyltransferase)
- RPS6 (ribosomal protein S6)
- GBE1 (1,4-alpha-glucan branching enzyme 1)
- RBPJ (recombination signal binding protein for immunoglobulin kappa J region)
- HILPDA (hypoxia inducible lipid droplet associated)
- PTBP3 (polypyrimidine tract binding protein 3)
- SBF2 (SET binding factor 2)
- YWHAZ (tyrosine 3-monooxygenase/tryptophan 5-monooxygenase activation protein zeta)
- BHLHE40 (basic helix-loop-helix family member e40)
- FNDC3B (fibronectin type III domain containing 3B)
- TUBB (tubulin beta class I)
- PPDPF (pancreatic progenitor cell differentiation and proliferation factor)
- KMT2C (lysine methyltransferase 2C)
- MAP4K5 (mitogen-activated protein kinase kinase kinase kinase 5)
- LOC112694756 (uncharaterized LOC112694756)
- KTN1 (kinectin 1)
- MAP1B (microtubule associated protein 1B)
- ZNF292 (zinc finger protein 292)
- KPNB1 (karyopherin subunit beta 1)
- ACTG1 (actin gamma 1)
- PGK1 (phosphoglycerate kinase 1)
- PLK2 (polo like kinase 2)
- ABCA1 (ATP binding cassette subfamily A member 1)
- SEC61A1 (SEC61 translocon subunit alpha 1)
- HSP90AA1 (heat shock protein 90 alpha family class A member 1)
- TRAM1 (translocation associated membrane protein 1)
- TFG (trafficking from ER to golgi regulator)
- VDAC1 (voltage dependent anion channel 1)
- AFAP1 (actin filament associated protein 1)
- S100A10 (S100 calcium binding protein A10)
- COPB1 (coat protein complex I subunit beta 1)
- HSPA5 (heat shock protein family A (Hsp70) member 5)
- PDIA3 (protein disulfide isomerase family A member 3)
- CBFA2T2 (CBFA2/RUNX1 partner transcriptional co-repressor 2)
- NPPB (natriuretic peptide B)
- CAPZA1 (capping actin protein of muscle Z-line subunit alpha 1)
- TNIK (TRAF2 and NCK interacting kinase)
- EIF1 (eukaryotic translation initiation factor 1)
- TPM4 (tropomyosin 4)
- SCD (stearoyl-CoA desaturase)
- BTG1 (BTG anti-proliferation factor 1)
- PSMA7 (proteasome 20S subunit alpha 7)
- JUN (Jun proto-oncogene, AP-1 transcription factor subunit)
- RAD23B (RAD23 nucleotide excision repair protein B)
- NUP58 (nucleoporin 58)
- SETD5 (SET domain containing 5)
- NPEPPS (aminopeptidase puromycin sensitive)
- YWHAB (tyrosine 3-monooxygenase/tryptophan 5-monooxygenase activation protein beta)
- PFN2 (profilin 2)
- PTPN14 (protein tyrosine phosphatase non-receptor type 14)
- S100A6 (S100 calcium binding protein A6)
- BCAT1 (branched chain amino acid transaminase 1)
- FAM162A (family with sequence similarity 162 member A)
- EGR1 (early growth response 1)
- UFM1 (ubiquitin fold modifier 1)
- KMT2E (lysine methyltransferase 2E (inactive))
- ZEB2 (zinc finger E-box binding homeobox 2)
- COG6 (component of oligomeric golgi complex 6)
- PTMA (prothymosin alpha)
- BNIP3L (BCL2 interacting protein 3 like)

Gene list: Doxorubicin (hydrochloride)_J82
Doxorubicin (hydrochloride) perturbation in J82 cell line (Tahoe Therapeutics)
